Organism: Homo sapiens
Source: Enrichr library LINCS L1000 Chem Pert
Set type: genes differentially expressed after treatment with a drug or compound
Resource: https://clue.io/

Up-regulated or higher (38):
- ACKR3 (atypical chemokine receptor 3)
- ADGRG2 (adhesion G protein-coupled receptor G2)
- ASPN (asporin)
- C6orf62 (chromosome 6 open reading frame 62)
- CHAC1 (ChaC glutathione specific gamma-glutamylcyclotransferase 1)
- COMP (cartilage oligomeric matrix protein)
- DDB2 (damage specific DNA binding protein 2)
- DDIT4 (DNA damage inducible transcript 4)
- DNAJB2 (DnaJ heat shock protein family (Hsp40) member B2)
- DSG2 (desmoglein 2)
- E2F2 (E2F transcription factor 2)
- GADD45B (growth arrest and DNA damage inducible beta)
- GLUL (glutamate-ammonia ligase)
- HCAR3 (hydroxycarboxylic acid receptor 3)
- HERPUD1 (homocysteine inducible ER protein with ubiquitin like domain 1)
- HMOX1 (heme oxygenase 1)
- HSD17B11 (hydroxysteroid 17-beta dehydrogenase 11)
- IGKC (immunoglobulin kappa constant)
- IGKV1-5 (immunoglobulin kappa variable 1-5)
- ITM2A (integral membrane protein 2A)
- MAFB (MAF bZIP transcription factor B)
- NDRG1 (N-myc downstream regulated 1)
- NFIL3 (nuclear factor, interleukin 3 regulated)
- NQO2 (N-ribosyldihydronicotinamide:quinone dehydrogenase 2)
- NR4A2 (nuclear receptor subfamily 4 group A member 2)
- NUPR1 (nuclear protein 1, transcriptional regulator)
- PIK3C2B (phosphatidylinositol-4-phosphate 3-kinase catalytic subunit type 2 beta)
- PTGES (prostaglandin E synthase)
- RGS2 (regulator of G protein signaling 2)
- RUNX3 (RUNX family transcription factor 3)
- SCD (stearoyl-CoA desaturase)
- SELL (selectin L)
- SOX4 (SRY-box transcription factor 4)
- SPINK2 (serine peptidase inhibitor Kazal type 2)
- ST6GALNAC2 (ST6 N-acetylgalactosaminide alpha-2,6-sialyltransferase 2)
- TIMP3 (TIMP metallopeptidase inhibitor 3)
- TLE2 (TLE family member 2, transcriptional corepressor)
- TSC22D3 (TSC22 domain family member 3)

Down-regulated or lower (65):
ADGRL2, AREG, ARL4C, BMP2, CCND1, CD24, CDC25A, CEP15, CHGB, CHST15, DCLK1, DDX10, DICER1, DKK1, DLK1, DNAJC6, DUSP14, DUSP6, EDN1, EGR3, ENC1, EREG, FAR2, FGFR2, FOSL1,
HBEGF, IER3, IGF2BP3, JAG1, JUN, KLF6, KRT6B, LAMP5, MAFF, MAP7, MEIS2, MID1, MTCL1, MYBL1, MYC, NAV3, NETO2, NPY, NR2F6, OLFM4, PCLO, PDGFA, PGC, PHLDA1, PHLDA2,
POPDC3, PTPRN2, RRS1, RTN1, SCG2, SCG5, SNAP25, SOX9, SPP1, SPRY2, TLR4, TM4SF1, TMEM158, TPD52, UGCG

Gene list: LJP006 HS578T 3H-WZ-4-145-10
